Gene list: Edoxaban (tosylate monohydrate)_LS 180
Species: Homo sapiens
Database: Harmonizome dataset Tahoe Therapeutics Tahoe 100M Perturbation Atlas
Description: Edoxaban (tosylate monohydrate) perturbation in LS 180 cell line (Tahoe Therapeutics)
Set type: drug perturbation
Association: gene-drug perturbation associations by differential expression of gene following drug perturbation
Measurement: gene expression by RNA-seq

Increased expression (100):
DSPP, PTMA, MYH9, HSP90B1, KRT18, HSPD1, SRRM2, FAT1, NPSR1, TMSB4X, HNRNPA2B1, FAM13A, RPS2, KRT8, ATP1B1, PABPC1, CEMIP, SPTBN1, YWHAZ, ITGA6, EIF1, ITPRID2, RPL3, PRELID2, EZR,
GRIN2B, PLEC, CCNY, ESYT2, AGAP1, TTC3, PIGR, MLEC, NUMA1, RNF217, GFPT1, CALR, ERRFI1, EREG, TRIO, HNRNPU, GREB1L, HSPA8, BNIP3, HNRNPA1, TNS4, FLNB, SPTAN1, MPRIP, SET,
H1-4, ARHGAP5, LMNA, KDM3A, ARGLU1, TPM3, ALCAM, XPOT, RNF145, HNRNPH1, NALF1, PNN, NCOR1, TPR, PPP1R15A, P4HA1, CENPF, SSR1, YME1L1, TBC1D22A, PTPRK, MACF1, HUWE1, TMF1, RAD23B,
SPAG9, KLC1, ONECUT3, CALB1, RPL7A, GLCE, SYNE2, AREG, FNBP1L, GOLGB1, BACE2, ITGB1, CSNK1A1, MYH14, DDX39B, RPL4, MBNL2, DENND1A, BCAT1, SLC38A2, TPD52, HSP90AB1, NAB1, KTN1, BNIP3L

Decreased expression (100):
- GAPDH (glyceraldehyde-3-phosphate dehydrogenase)
- UBC (ubiquitin C)
- FTH1 (ferritin heavy chain 1)
- EEF2 (eukaryotic translation elongation factor 2)
- MUC5AC (mucin 5AC, oligomeric mucus/gel-forming)
- SLC12A2 (solute carrier family 12 member 2)
- ANXA2 (annexin A2)
- HMGA1 (high mobility group AT-hook 1)
- PHLDA1 (pleckstrin homology like domain family A member 1)
- POTEF (POTE ankyrin domain family member F)
- MUC6 (mucin 6, oligomeric mucus/gel-forming (gene/pseudogene))
- RPS27A (ribosomal protein S27a)
- HSPA5 (heat shock protein family A (Hsp70) member 5)
- LDHA (lactate dehydrogenase A)
- RPLP1 (ribosomal protein lateral stalk subunit P1)
- FTL (ferritin light chain)
- TMSB10 (thymosin beta 10)
- LOC112694756 (uncharaterized LOC112694756)
- RAB7A (RAB7A, member RAS oncogene family)
- ATP5F1B (ATP synthase F1 subunit beta)
- EPS8 (EGFR pathway substrate 8, signaling adaptor)
- PCBP2 (poly(rC) binding protein 2)
- TNFRSF10B (TNF receptor superfamily member 10b)
- RPL23 (ribosomal protein L23)
- TGFBR2 (transforming growth factor beta receptor 2)
- PTBP3 (polypyrimidine tract binding protein 3)
- ISG15 (ISG15 ubiquitin like modifier)
- BTG1 (BTG anti-proliferation factor 1)
- MYO1E (myosin IE)
- RPS24 (ribosomal protein S24)
- ENO1 (enolase 1)
- SOX9 (SRY-box transcription factor 9)
- JUN (Jun proto-oncogene, AP-1 transcription factor subunit)
- UBE2H (ubiquitin conjugating enzyme E2 H)
- SPDYA (speedy/RINGO cell cycle regulator family member A)
- POLR2A (RNA polymerase II subunit A)
- PTEN (phosphatase and tensin homolog)
- TRIM2 (tripartite motif containing 2)
- PDIA4 (protein disulfide isomerase family A member 4)
- CLDN7 (claudin 7)
- TBL1XR1 (TBL1X/Y related 1)
- TXNRD1 (thioredoxin reductase 1)
- PPP1CC (protein phosphatase 1 catalytic subunit gamma)
- TENT5A (terminal nucleotidyltransferase 5A)
- PPDPF (pancreatic progenitor cell differentiation and proliferation factor)
- PDIA3 (protein disulfide isomerase family A member 3)
- ZSWIM6 (zinc finger SWIM-type containing 6)
- ASNS (asparagine synthetase (glutamine-hydrolyzing))
- EGR1 (early growth response 1)
- ATXN1 (ataxin 1)
- BSG (basigin (Ok blood group))
- EIF4G2 (eukaryotic translation initiation factor 4 gamma 2)
- RHEB (Ras homolog, mTORC1 binding)
- ZC3HAV1 (zinc finger CCCH-type containing, antiviral 1)
- CCNI (cyclin I)
- RPL28 (ribosomal protein L28)
- TNFRSF21 (TNF receptor superfamily member 21)
- VMP1 (vacuole membrane protein 1)
- TSC22D1 (TSC22 domain family member 1)
- LOC102724023 (glutamine amidotransferase class 1 domain containing 3B)
- MUC2 (mucin 2, oligomeric mucus/gel-forming)
- RPS15 (ribosomal protein S15)
- HMGB1 (high mobility group box 1)
- CTSD (cathepsin D)
- AGRN (agrin)
- TMEM165 (transmembrane protein 165)
- S100A6 (S100 calcium binding protein A6)
- RPL5 (ribosomal protein L5)
- RAB5A (RAB5A, member RAS oncogene family)
- YBX1 (Y-box binding protein 1)
- CAPNS1 (calpain small subunit 1)
- STRN3 (striatin 3)
- TAX1BP1 (Tax1 binding protein 1)
- SEC22A (SEC22 homolog A, vesicle trafficking protein)
- TNRC18 (trinucleotide repeat containing 18)
- P4HB (prolyl 4-hydroxylase subunit beta)
- SCD (stearoyl-CoA desaturase)
- TMTC2 (transmembrane O-mannosyltransferase targeting cadherins 2)
- ARF4 (ARF GTPase 4)
- MUC5B (mucin 5B, oligomeric mucus/gel-forming)
- PMAIP1 (phorbol-12-myristate-13-acetate-induced protein 1)
- GUK1 (guanylate kinase 1)
- CLDN4 (claudin 4)
- NOS1AP (nitric oxide synthase 1 adaptor protein)
- ARIH1 (ariadne RBR E3 ubiquitin protein ligase 1)
- PERP (p53 apoptosis effector related to PMP22)
- ARL5B (ARF like GTPase 5B)
- TOB1 (transducer of ERBB2, 1)
- AMBRA1 (autophagy and beclin 1 regulator 1)
- UBE2R2 (ubiquitin conjugating enzyme E2 R2)
- SPRED2 (sprouty related EVH1 domain containing 2)
- SHOC2 (SHOC2 leucine rich repeat scaffold protein)
- TUBB4B (tubulin beta 4B class IVb)
- FOXN3 (forkhead box N3)
- NT5C2 (5'-nucleotidase, cytosolic II)
- FOS (Fos proto-oncogene, AP-1 transcription factor subunit)
- SLC7A11 (solute carrier family 7 member 11)
- PIK3R1 (phosphoinositide-3-kinase regulatory subunit 1)
- ATP11B (ATPase phospholipid transporting 11B (putative))
- GPBP1 (GC-rich promoter binding protein 1)
